# 123-Trichloropropane-108 mg/kg in CMC-Rat-Kidney-5d

Organism: Rattus norvegicus
Source: Enrichr library DrugMatrix
Set type: genes differentially expressed in rat or human cells and tissues after a compound
Resource: https://ntp.niehs.nih.gov/drugmatrix/

Up-regulated or higher (302):
Tmed9, RGD1564906, Fmo3, Upb1, Tle5, Rpl21, Rpl39, Glb1, Tnfsf12, Prxl2b, Plbd2, Cyp51, Abhd14a, Slc22a7, Btf3, Kti12, Glul, Dalrd3, Ndufs7, Tacr1, Pamr1, Fkbp5, Acads, Ypel3, Rufy3,
Arf4, Psmd4, Gk, Sulf2, Mrpl16, Acss2, Coa5, Stradb, Gramd1b, Agxt2, Ndufa3, Sult1a1, Nherf1, Ppp2r1b, Uhrf2, Rpl29, Slc6a18, Dus1l, Poglut3, Nipsnap1, Reep6, Tst, Emc3, Odc1, Slc22a18,
Mllt6, Ldhb, LOC120102456, Perp, Gstm1, Gbe1, Wdr83os, Pcsk7, Rraga, Dpp4, Cisd1, Nr0b2, Mmp11, Gpx2, Scrn2, Prlr, Ppp1ca, Plau, Hmga2, Dnttip2, Pxmp2, Eif3h, Gnmt, Rpl23, Tceal9,
Agpat1, Nudt4, Pttg1ip, Thada, Rnls, Nup214, Fhl1, Nit1, Arrdc1, Gamt, Fmnl1, Kdelr1, Cltc, Nme3, Rhoa, Adss2, Rpl10a, Smagp, Cth, Trap1, Micos10, Epcam, Bach1, Anpep, Mrfap1,
Bkgd, Ppp2ca, Gars1, Gatm, Chst10, Stmp1, Mgat4b, Cycs, Enpep, Mat2b, Rps8, Lrp2, Spats2, Psmd13, Kgd4, Gss, Crat, Abhd14b, Tns1, Kmt2b, Hoga1, Xxylt1, Gstp1, Ccdc47, Pnpla2,
Psma4, Jade1, Sdhb, Prelid1, Araf, Ctdsp1, Hpn, Rps11, Wdfy1, Gstt3, Kmo, Cyb5a, Nfib, Oplah, Btbd2, Rps17, Cd2bp2, Pck1, Cyp2e1, Fbxo9, Tmem176a, Dhrs1, Acy1, Ephx1, Atp5mc2,
Psmd3, Aifm1, Lrpap1, Sult1c2a, Rdh16, Cops9, Rps3a, Ivns1abp, Eef1g, Rock2, Pah, Hand1, Mbd3, Pecr, Hcfc1r1, Polr2i, Tmbim6, Ndufb11, Folr1, Pkig, Nedd4, Churc1, Acsm2, Ppp3r1, RGD1561181,
Hnrnpk, Srsf5, Prss8, Hdac6, Slco1a8, Cuta, Smndc1, Hbs1l, Hao2, Mag, Serf2, Selenbp1, Ndufs2, Elovl1, Mpp1, Gchfr, Snn, Rad23b, Msrb1, Acaa1b, Rpl6, Usp8, Park7, Pacc1, Fst,
Taldo1, Rpsa, Rnf181, Cldn7, Atp5f1c, Acp2, Ephx2, Nap1l4, Slc44a4, P4hb, Ak4, Gclc, Palm2akap2, Fbxw5, Slc2a5, Tmem205, Rps19, Arid2, Cnot8, Larp4b, Adhfe1, Lad1, Mrps12, Hmgn1, Eef1b2,
Prpsap2, Gabarap, Med25, Grhpr, LOC685548, Baat, Ccng1, Anxa5, Immt, Hsbp1, Higd2a, Bsg, Kiaa1191, Hpgd, Aldh6a1, Slc25a52, Rnasek, Entpd4, Hspa8, Lias, Ei24, Rbbp7, Klc4, Ncbp1, Wbp2,
Tsen34, Cisd3, Isyna1, Rbpms2, Col4a5, Mrps18b, Spp1, Cmbl, Pyroxd2, Cdip1, Cyp4a8, Tgoln2, Trim28, Ndufaf8, Apoo, Aadat, Pabir1, Nomo1, Dcn, Slc35b3, Thnsl2, Sert1, Lyplal1, Cxxc5, Pbld1,
Rab29, Rps15, Dusp7, Ndufb5, Ndfip1, Rabl6, Crb3, Lhpp, Sypl1, Nr1d2, Zbtb7a, Calm3, Cdo1, Csde1, Eps8, Lman2l, Sema6a, G0s2, Oxa1l, Tpt1, Esd, Cndp1, Rnpep, Septin4, Clp1,
Tomm22, Galnt11

Down-regulated or lower (298):
Abca2, Abhd17c, Acaa2, Acadm, Acta2, Actl6a, Actr10, Adora3, Ahcy, Aif1, Ak3, Akr1a1, Akr7a3, Akt1, Alas2, Aldh3a2, Amfr, Ankrd10, Ankrd13c, Anxa1, Apcs, Apoe, Arpin, Atp1b1, Atp2b1,
Atp5f1a, Atp5mc1, Atp6ap2, Atp6v1a, Bag3, Bckdhb, Bckdk, Bltp1, Bmal1, Bola1, Btg2, Bzw1, Ca3, Calb1, Calm2, Capn15, Ccn2, Cd63, Cd74, Cdc42, Cebpd, Cela1, Cept1, Cggbp1, Chkb,
Cidea, Clk4, Clns1a, Cltrn, Col18a1, Col4a1, Col6a3, Comt, Cops2, Cox5a, Cox7b, Cpeb4, Cpt1b, Crem, Crym, Cstb, Ctsh, Cxcl12, Cxcl16, Dao, Ddc, Ddit4l, Defb1, Depp1, Derl1,
Dgkg, Dhrs11, Dio1, Dlc1, Dmgdh, Dpp7, Echdc1, Edf1, Eif2s1, Eif4e, Eif5, Espn, Fabp4, Fads1, Fahd2a, Fam120a, Flna, Fmc1, Fmo1, Fos, Furin, Fxyd2, G6pc1, Gadd45a, Gc,
Gda, Gem, Get4, Ggh, Ghdc, Glod5, Gprc5c, Gpx3, Grpel1, Gsta2, Gsta3, Guk1, H1f0, Herpud1, Hexa, Hif1a, HIST1H4B, Hnmt, Hopx, Hrg, Hsd11b2, Hspa4, Hspa5, Hspbap1, Htra1,
Ibsp, Ifrd1, Igfbp3, Igfbp5, Igsf11, Il33, Inmt, Ip6k1, Irf2bpl, Irf7, Jun, Kcna2, Klhl8, Klk1b3, Pnp, Krt7, Lactb2, Lage3, Lamp1, Lamtor1, Lamtor2, Ldha, Ldhal1, Lgals3bp, Lmcd1,
LOC100910973, LOC103690178, LOC302085, LOC494529, Lyz2, Maf, Map4k3, Mapt, Me1, Mmp2, Mrpl28, Mtarc2, Mxd4, Nat8f3, Ndrg1, Ndufb8, Ndufv2, Nedd8, Nek7, Nfe2l2, Nme2, Npc2, Nrep, Nt5e, Os9,
Papola, Papolb, Parp16, Pccb, Pdcd6ip, Pdia3, Per1, Pfdn5, Pgam1, Pgcka1, Pgk1, Phb2, Phpt1, Pitpnb, Pitrm1, Pklr, Plpp3, Pmpca, Pnrc1, Polr2g, Pop5, Popdc2, Ppfibp1, Ppp1cb, Ppp1r1a,
Prdx1, Prph, Psat1, Psma2, Psma6, Psmb7, Psmd2, Psph, Ptcd3, Ptgds, Pth2r, Ptpro, Purb, Rab17, Ran, Ranbp1, Rbis, Rbp1, RGD1565157, Rida, Rin2, Rps20, Rps6, RT1-Da, Rufy1,
S100a1, S100a4, Samm50, Sdcbp, Sdhd, Selenof, Selenop, Sfrp2, Sgta, Skap2, Slc16a1, Slc17a5, Slc22a1, Slc22a12, Slc22a2, Slc25a25, Slc31a2, Slc38a3, Slc39a8, Slc3a1, Slc3a2, Slc45a3, Slc4a4, Slc7a12, Smad5,
Snx6, Sod1, Sparc, Sparcl1, Spp2, Srrm2, St3gal6, Sub1, Swi5, Tceal8, Tff3, Tfrc, Tgm2, Thap4, Timm10, Timm8a1, Tmcc2, Tmed7, Tmem14c, Tmem252, Tmem51, Tob2, Trim35, Trir, Tsc22d1,
Tsc22d3, Tsku, Tspan12, Tuba1b, Txndc15, Txnip, Tyrobp, Uap1l1, Ucp1, UGT1A6, Umod, Urod, Use1, Usp3, Vdac2, Vmp1, Vps29, Vps51, Xpo7, Xylb, Zfp36, Zfp36l1, Zfp541
